Organism: Homo sapiens
Source: Enrichr library RNAseq Automatic GEO Signatures Human
Set type: genes differentially expressed between conditions of a GEO RNA-seq study

Up-regulated or higher (250):
ABCA1, ABI1, ACOT9, ACSL1, ADAP2, ANKRD22, ANXA4, APOBEC3A, APOBEC3G, APOL2, APOL6, ARL4C, ARL5B, ATOX1, ATP10A, ATP6V1H, B3GNT2, B4GALT5, BAG1, BARD1, BASP1, BCL2L13, BLZF1, C1GALT1, C3orf38,
CALHM6, CASP10, CASP4, CBR1, CCL2, CCL3, CCL4, CCL5, CCL7, CCL8, CCRL2, CD274, CD38, CD40, CD69, CEBPD, CGAS, CKAP4, CLMP, CMKLR1, CMPK2, CNP, COXFA4L3, CPEB2, CREG1,
CREM, CTSB, CTSC, CTSL, CXCL10, CXCL11, CXCL9, CXCR2P1, DDX60L, DENND1B, DHX58, DRAM1, DYNLT1, EHD4, EIF2AK2, ELF1, ELL2, EMP1, EPSTI1, EXT2, EZR, FAS, FBXO22, FFAR2, FGD2,
FNIP2, FUT4, GBP1, GBP4, GBP5, GCH1, GCNT1, GIMAP4, GIMAP6, GLIPR2, GPBP1, HERC5, HESX1, HLA-A, HLA-C, HLA-E, HPSE, HSH2D, IDO1, IFI27, IFI44, IFI44L, IFI6, IFIH1, IFIT1,
IFIT2, IFIT3, IFIT5, IFITM2, IL15RA, IL1RN, IL27, IRF2, IRF7, ISG15, ISG20, ITM2B, JAK2, KDM6A, KIAA0040, KITLG, KLF6, LAMP1, LCP2, LGMN, LILRA5, LILRB2, LILRB4, LPAR6, LRP12,
LYN, MACF1, MARCKS, MCL1, MDM2, MERTK, MOV10, MPEG1, MS4A4A, MS4A6A, MSR1, MX2, MXD1, N4BP1, NAA25, NADK, NAGK, NAMPT, NASP, NBN, NCF1, NCOA7, NEURL3, NFE2L3, NMI,
NR1H3, NT5C3A, NUB1, NUPR1, OAS1, OAS3, OASL, OPHN1, OPTN, OSBPL1A, PAQR8, PARP12, PARP14, PARP15, PARP8, PDE7A, PFKFB3, PLEKHO1, PLSCR1, PNPT1, PPM1K, PPP2R2A, PTGER2, PTP4A1, RAB1A,
RAB20, RABGAP1L, RALA, RAPH1, RASGEF1B, RBMS1, RGS1, RIC1, RIGI, RIN2, RIPK2, RNASET2, RNF114, RNF144B, RNF149, RSAD2, RTP4, RUBCN, SAMD4A, SAMD9, SAMD9L, SAMSN1, SAT1, SCARB2, SCIN,
SDHB, SDS, SECTM1, SERPINB2, SERPINB9, SERPING1, SH3GLB1, SIGLEC14, SLC38A2, SLFN5, SMCHD1, SNN, SNX10, SNX6, SOAT1, SPART, SPATA13, SPATS2L, SPN, SPPL2A, SPTLC2, SRGAP2, SRGAP2C, SRSF7, STOM,
STX11, TAP1, TCN2, TENT4A, TENT5A, TLNRD1, TMEM268, TNFAIP8, TNFSF10, TNFSF13B, TOB1, TPM4, TRIM22, TSC22D1, USP18, VAMP5, VCPIP1, VMP1, WARS1, XRN1, ZC3H12D, ZNF267, ZNF740, ZNG1B, ZNRF2

Down-regulated or lower (250):
LTA4H, TALDO1, GPNMB, HERPUD1, RPL23, MTDH, CNPY2, UQCRH, CCT3, SEC61B, RPS19, COMMD6, RPL4, EGR2, STAB1, SORT1, JAML, RPS17, S100A6, PID1, PRKAR2A, RTN1, CD36, THBS1, SH3BGRL3,
ITGB2, RPL22, FTL, PABPC1, FUCA1, KLF13, DNAJC3, CD44, ADSS2, SH3BGRL, PDGFC, RPL41, LIPA, RPS11, CYTIP, ATP6AP2, TGFBR2, SLC44A1, KDELR2, NEK6, TGFBR1, SLC7A11, COX6B1, GPR183, NUS1,
ZFP36, RPS5, EVI2B, RPS28, STT3B, PPP1R7, MRPL51, ABCC3, PDK4, UGDH, RPLP1, ADI1, CALM2, ZNF395, FOS, RPL35A, GAPT, TBL1XR1, RPL19, STMP1, RPL30, ADAM28, PFDN5, CLEC5A, ATP5PF,
SERP1, RPS25, BEST1, CAMK1, FAU, ATP2B1, UBXN11, LRPAP1, TSPO, SKAP2, RPL15, RPLP0, CEBPA, TMEM258, S100A8, RPL10A, APRT, PLEKHB2, SSR4, RPSA, ALKBH7, ZFP36L1, LYZ, GADD45GIP1, AKAP11,
UQCR11, RPL13A, CCNY, IL13RA1, ATP6V1A, SPINT2, TOMM7, RAP2A, IFNGR1, HSPH1, MMP9, THBD, RPL5, FCN1, RPL7, COTL1, RAB7B, OGG1, SLC35E1, MAPK1, MAGT1, CCT4, TGFBI, CXCL3, P4HB,
UBA52, DPYSL2, ACTR2, RPS18, SH3BP5, RPS6KA3, CYP27A1, RPL34, EGR1, MRC1, SPINK1, RPL29, RPL27, SNRPD2, BTG2, CPM, IDS, TMEM160, EEF1B2, SPRED1, NACA, RPS13, MPZL1, EIF1AY, PPIF,
SNAP23, RPS4Y1, RPL35, RPS12, LSM7, SDC2, PGP, LCP1, RPL17, DDB1, ID2, FTH1, TBC1D14, GLIPR1, S100A9, ANAPC11, OSTC, CXCL2, SET, CXCL5, CYP1B1, RPL21, RPL13, H3-3A, CSF1R,
ASRGL1, DPYD, S100A4, H2AZ2, ALOX5, RPS15, FCAR, EIF3L, ATP5PB, HNMT, RPS27A, DDX3Y, SURF4, MGST1, SNU13, PGK1, ME1, PTGS1, GFRA2, RPL23A, GSN, LIMS1, AP3D1, MORF4L1, ZNF106,
GPR34, YWHAB, CYBB, CD9, PHLDA1, RPL7A, GCLC, TBXAS1, TUFM, KDM5D, SEPTIN2, DAB2, RPL3, XYLT1, HINT1, HSPE1, MRPL23, PRPF8, SLC25A5, TACC1, DUSP1, NDUFAF2, RPL6, ADAM9, MT1G,
FN1, HMGB1, RPL27A, C1orf122, SORL1, GASK1B, GNAQ, PARK7, HSD17B4, PPP1CB, CREBL2, RPL18A, MAF, TMT1A, HSP90AA1, TIMP1, CIB1, EIF3G, CXCL8, DAP, FBP1, CA2, RPLP2, RPS8, STARD7

Gene set: Linking Indirect Cytomegalovirus Monocyte GSE132048 3
Study: GSE132048
